Set: CPC009 A375 6H-mls-0390945.0001-10.0
Species: Homo sapiens
Database: Enrichr library LINCS L1000 Chem Pert
Set type: genes differentially expressed after treatment with a drug or compound
Resource: https://clue.io/

Up-regulated or higher (31):
- NKAPD1 (NKAP domain containing 1)
- APC2 (APC regulator of Wnt signaling pathway 2)
- SMC1A (structural maintenance of chromosomes 1A)
- LOXL3 (lysyl oxidase like 3)
- DPM2 (dolichyl-phosphate mannosyltransferase subunit 2, regulatory)
- CORIN (corin, serine peptidase)
- GHR (growth hormone receptor)
- TLCD3A (TLC domain containing 3A)
- PRB1 (proline rich protein BstNI subfamily 1)
- SLC14A2 (solute carrier family 14 member 2)
- ALDOB (aldolase, fructose-bisphosphate B)
- CLDN7 (claudin 7)
- BIRC2 (baculoviral IAP repeat containing 2)
- MNAT1 (MNAT1 component of CDK activating kinase)
- ATXN10 (ataxin 10)
- CERS4 (ceramide synthase 4)
- INPP1 (inositol polyphosphate-1-phosphatase)
- HDC (histidine decarboxylase)
- ARID5B (AT-rich interaction domain 5B)
- OLFML2B (olfactomedin like 2B)
- DOCK6 (dedicator of cytokinesis 6)
- DMWD (DM1 locus, WD repeat containing)
- AQP1 (aquaporin 1 (Colton blood group))
- PTK2B (protein tyrosine kinase 2 beta)
- CASP1 (caspase 1)
- DNAJC4 (DnaJ heat shock protein family (Hsp40) member C4)
- CARMIL1 (capping protein regulator and myosin 1 linker 1)
- EPOR (erythropoietin receptor)
- RAP1GAP (RAP1 GTPase activating protein)
- ERG (ETS transcription factor ERG)
- DNAH17 (dynein axonemal heavy chain 17)

Down-regulated or lower (17):
- ANAPC5 (anaphase promoting complex subunit 5)
- APOA1 (apolipoprotein A1)
- ASCL1 (achaete-scute family bHLH transcription factor 1)
- ATN1 (atrophin 1)
- BEX4 (brain expressed X-linked 4)
- CLPP (caseinolytic mitochondrial matrix peptidase proteolytic subunit)
- DAXX (death domain associated protein)
- ESR1 (estrogen receptor 1)
- FOXM1 (forkhead box M1)
- GRM4 (glutamate metabotropic receptor 4)
- HUNK (hormonally up-regulated Neu-associated kinase)
- HUS1 (HUS1 checkpoint clamp component)
- MROH9 (maestro heat like repeat family member 9)
- OXA1L (OXA1L mitochondrial inner membrane insertase)
- PPWD1 (peptidylprolyl isomerase domain and WD repeat containing 1)
- RETREG2 (reticulophagy regulator family member 2)
- TAF6 (TATA-box binding protein associated factor 6)
